# mafenide

Organism: Homo sapiens
Source: DSigDB
Evidence: expression signature from Connectivity Map microarrays

Down in MCF7 cells (1):
- APP (amyloid beta precursor protein)

Up in MCF7 cells (1):
LINC00273
